Gene set: CRCGN014_HEPG2_24H:H07
Species: Homo sapiens
Database: Harmonizome dataset Carcinogenome Chemical Perturbation Carcinogenicity Signatures
Description: BRD-K88965984 40.0 um perturbation at 24 h in HEPG2 (Carcinogenome)
Set type: small molecule perturbation
Association: gene-small molecule perturbation associations by differential expression of gene following small molecule perturbation
Measurement: gene expression by L1000 assay

Increased expression (28):
PNKP, CBR3, HMOX1, LCN2, TXNRD1, ABHD4, CTSL, ADGRE5, ABCB6, GSTZ1, UGDH, UBQLN2, LYN, HERC6, ATP11B, KEAP1, CIAO3, RRAGA, FZD7, NOSIP, SMARCD2, CXCL2, GCLM, MYC, ANO1,
CHMP6, IDE, BLMH

Decreased expression (18):
CNDP2, NUP85, DNAJA3, FABP5, CD320, MAPK13, CCNB2, VDAC1, BMP4, MRPS7, SUPV3L1, TLCD3A, ID2, PRPF4, PPP1R3C, NFKBIA, RELB, DCK
